BRD-A62184259_-666_MCF7_6.0_h_10.0_um
Homo sapiens, Harmonizome dataset LINCS L1000 CMAP Signatures of Differentially Expressed Genes for Small Molecules

Set type: small molecule perturbation
Association: gene-small molecule associations by differential expression of gene following small molecule perturbation
Measurement: gene expression by L1000 assay

Increased expression (102):
- 1060P11.3
- ABLIM1 (actin binding LIM protein 1)
- ADM (adrenomedullin)
- APPBP2 (amyloid beta precursor protein binding protein 2)
- AQP3 (aquaporin 3 (Gill blood group))
- AREG (amphiregulin)
- ARID4B (AT-rich interaction domain 4B)
- ATAD2B (ATPase family AAA domain containing 2B)
- ATF3 (activating transcription factor 3)
- ATP1B1 (ATPase Na+/K+ transporting subunit beta 1)
- BMP2 (bone morphogenetic protein 2)
- CADM1 (cell adhesion molecule 1)
- CCL2 (C-C motif chemokine ligand 2)
- CCN1 (cellular communication network factor 1)
- CD55 (CD55 molecule (Cromer blood group))
- CDK7 (cyclin dependent kinase 7)
- CHI3L2 (chitinase 3 like 2)
- CLU (clusterin)
- CXCL8 (C-X-C motif chemokine ligand 8)
- CYB5A (cytochrome b5 type A)
- CYP1A1 (cytochrome P450 family 1 subfamily A member 1)
- CYP1B1 (cytochrome P450 family 1 subfamily B member 1)
- DENND5A (DENN domain containing 5A)
- DLX2 (distal-less homeobox 2)
- EFNA1 (ephrin A1)
- ENAH (ENAH actin regulator)
- FNDC3B (fibronectin type III domain containing 3B)
- FOSB (FosB proto-oncogene, AP-1 transcription factor subunit)
- GCH1 (GTP cyclohydrolase 1)
- GEM (GTP binding protein overexpressed in skeletal muscle)
- GSE1 (Gse1 coiled-coil protein)
- H1-2 (H1.2 linker histone, cluster member)
- H2AC14 (H2A clustered histone 14)
- H2AC6 (H2A clustered histone 6)
- H2BC12 (H2B clustered histone 12)
- H2BC12L (H2B clustered histone 12 like)
- H2BC21 (H2B clustered histone 21)
- H2BC4 (H2B clustered histone 4)
- H2BC5 (H2B clustered histone 5)
- H2BC6 (H2B clustered histone 6)
- H2BC7 (H2B clustered histone 7)
- H2BC8 (H2B clustered histone 8)
- H2BC9 (H2B clustered histone 9)
- H3-3B (H3.3 histone B)
- H3C10 (H3 clustered histone 10)
- H4C8 (H4 clustered histone 8)
- HBEGF (heparin binding EGF like growth factor)
- HOPX (HOP homeobox)
- ICAM1 (intercellular adhesion molecule 1)
- ID1 (inhibitor of DNA binding 1)
- ID2 (inhibitor of DNA binding 2)
- JUN (Jun proto-oncogene, AP-1 transcription factor subunit)
- JUNB (JunB proto-oncogene, AP-1 transcription factor subunit)
- KDM3A (lysine demethylase 3A)
- KDM5B (lysine demethylase 5B)
- KLF10 (KLF transcription factor 10)
- KLF4 (KLF transcription factor 4)
- KLF6 (KLF transcription factor 6)
- KMO (kynurenine 3-monooxygenase)
- KRT7 (keratin 7)
- LAMP3 (lysosome associated membrane protein 3)
- MAFF (MAF bZIP transcription factor F)
- MX2 (MX dynamin like GTPase 2)
- MYH10 (myosin heavy chain 10)
- NEDD9 (neural precursor cell expressed, developmentally down-regulated 9)
- NFKBIA (NFKB inhibitor alpha)
- NFKBIE (NFKB inhibitor epsilon)
- NKX2-1 (NK2 homeobox 1)
- NR4A3 (nuclear receptor subfamily 4 group A member 3)
- NRCAM (neuronal cell adhesion molecule)
- PHLDA2 (pleckstrin homology like domain family A member 2)
- PIK3R3 (phosphoinositide-3-kinase regulatory subunit 3)
- POSTN (periostin)
- PSPC1 (paraspeckle component 1)
- RAB38 (RAB38, member RAS oncogene family)
- RELB (RELB proto-oncogene, NF-kB subunit)
- RFTN1 (raftlin, lipid raft linker 1)
- RHOB (ras homolog family member B)
- S100A8 (S100 calcium binding protein A8)
- SAT1 (spermidine/spermine N1-acetyltransferase 1)
- SFTPB (surfactant protein B)
- SIK1 (salt inducible kinase 1)
- SIRPA (signal regulatory protein alpha)
- SLC2A6 (solute carrier family 2 member 6)
- SLC35F2 (solute carrier family 35 member F2)
- SLC5A6 (solute carrier family 5 member 6)
- SOX4 (SRY-box transcription factor 4)
- SPARC (secreted protein acidic and cysteine rich)
- ST3GAL5 (ST3 beta-galactoside alpha-2,3-sialyltransferase 5)
- TCF7L2 (transcription factor 7 like 2)
- TCIM (transcriptional and immune response regulator)
- TERF2IP (TERF2 interacting protein)
- TGM2 (transglutaminase 2)
- TIPARP (TCDD inducible poly(ADP-ribose) polymerase)
- TLK2 (tousled like kinase 2)
- TNFAIP3 (TNF alpha induced protein 3)
- TNFRSF12A (TNF receptor superfamily member 12A)
- TNIK (TRAF2 and NCK interacting kinase)
- TUFT1 (tuftelin 1)
- TXNL4B (thioredoxin like 4B)
- WEE1 (WEE1 G2 checkpoint kinase)
- ZFP36 (ZFP36 zinc finger CCCH-type)

Decreased expression (76):
ABHD2, AHNAK, AHNAK2, ANPEP, AP2B1, APBB2, AREL1, ATP1A2, BAG3, C6orf62, CA12, CAMKK2, CANT1, CIZ1, COCH, COLEC12, CSK, CTBP2, EIF5, ELP1, ESR1, EVI2B, FBXO9, FBXW2, FEN1,
FTL, GALNT12, GJA1, GNAL, GZMA, HOMER2, HSPA2, HSPA8, IGF1R, IL17RB, INSIG1, KCTD12, LAMC1, MARCHF8, MAT2A, MBTPS1, MLPH, MME, MPPED2, NELFB, NUP62, PIR, PKM, PLAT, PODXL,
PPP3CA, PTN, PTPRN2, PTX3, RALBP1, RCN1, SCD, SCGB2A1, SFN, SLC37A4, SLC7A11, SRGN, STC1, STS, TBC1D16, TBL1X, TMEM164, TPBG, TPST2, TRAK2, TRIP13, TUBB4B, TUBG1, TWIST1, WWP1,
XBP1
